Set: BRD-A52530684_-666_HT29_6.0_h_10.0_um
Species: Homo sapiens
Database: Harmonizome dataset LINCS L1000 CMAP Signatures of Differentially Expressed Genes for Small Molecules
Set type: small molecule perturbation
Association: gene-small molecule associations by differential expression of gene following small molecule perturbation
Measurement: gene expression by L1000 assay

Increased expression (62):
1060P11.3, ACKR3, ACTR2, ADA2, ADD3, AEBP1, AGA, ARMCX2, BEX4, BSG, CCNA1, CCND2, CD52, CD99, CITED2, CLIC4, COL3A1, CYBRD1, DDX17, DDX3Y, EIF1AY, EIF5A, ERLIN2, GALC, GAS6,
GPNMB, GULP1, H2BC5, HLA-DQA1, HTATIP2, IFITM1, IFITM2, IGFBP2, IGFBP5, ISYNA1, ITGA4, ITM2A, ITM2C, MAOA, MDFIC, NREP, NTS, PGK1, PLVAP, PRKACB, PXDN, RARRES2, RCBTB2, ROBO1, RPS4Y1,
SERPINE2, SRSF1, SST, STC1, STS, THBS2, TMEM158, TMSB15A, TNNT1, TUBA1A, UGP2, VIM

Decreased expression (160):
ADNP, ADORA2B, AGO2, AHR, ARF6, ARFIP2, ARHGEF2, ARID4B, ASXL1, ATP1B1, BAG5, BAZ1A, BCL10, BLCAP, BMP4, BRIX1, CANT1, CCNA2, CCNF, CDC25A, CDC25B, CDC6, CDK7, CDKN1B, CEBPA,
CEBPB, CENPA, CENPB, CHERP, CXCL14, DBF4, DDX10, DDX28, DDX39A, DKK1, DNAJA1, DNAJB1, DNAJC2, DNTTIP2, DST, DUSP14, DUSP6, DUSP7, EGFR, ENC1, EXOSC4, FBL, FHL2, FOSL1, FOXJ3,
GABPB1, GABRP, GATA2, GDF15, GEMIN4, GNE, GNL3, GPRC5A, GPX2, GRWD1, HBEGF, HNMT, HOXA10, HSPA8, HSPH1, IER2, IER3, IER5, IMP3, INPP1, ISG20L2, JMJD6, KANK1, KCNN4, KCTD12,
KEAP1, KRT14, KRT7, LDLR, LTF, LY6E, MAFF, MAK16, MAP3K4, MARCKSL1, MCL1, MCM10, MYC, NET1, NFKBIA, NGDN, NOP16, NOP56, NRIP1, NUP62, NXT1, PATZ1, PEG10, PHLDA1, PLAGL2,
PLK1, PLK2, PPARG, PPFIBP2, PROM1, PTK2, PTPN12, RBM15, RBM39, RGS2, RIN2, RNF139, RNPS1, S100A2, S100A8, S100A9, S100P, SCAND1, SERPINB5, SETD5, SFN, SLC20A1, SLC52A2, SLC5A3, SLC7A1,
SMAD3, SOX9, SPRY2, SUV39H1, TACC3, TACSTD2, TASOR2, TBX3, TFB2M, TIMM9, TIPARP, TLE1, TM4SF1, TMEM11, TMEM243, TPX2, TRIB1, TSC22D2, TXLNA, UAP1, UBAP2L, UBE2S, UCK2, UMPS, USP22,
WAC, WDR43, WDR82, WEE1, WIPF2, XBP1, YTHDF1, ZFP36L1, ZFP36L2, ZYX
